Organism: Homo sapiens
Source: Enrichr library LINCS L1000 Chem Pert
Set type: genes differentially expressed after treatment with a drug or compound
Resource: https://clue.io/

Up-regulated or higher (36):
B4GALT7, GPR161, ARFIP1, CD8B, FZD1, ITPR1, TRAPPC6A, APBB2, AAGAB, ME2, CCDC144A, ABI2, ZNF586, BTD, PLS1, BTG3, CILP, DDIT4, ARFGAP2, GSTZ1, PSMD9, CIB2, EGLN1, CASP10, PUDP,
ATP11B, AKT3, CCND3, FRZB, ARID5B, AMDHD2, BCAT1, SMYD3, SORBS3, ICAM1, REX1BD

Down-regulated or lower (26):
AKT1 CDKN2D CRK EIF1 GABRE GM2A H2BC8 HLA-DRA INAVA LHX1 LINC00115 MEIS3P1 NBR1 NPR1 NR4A2 PLEKHH3 PMVK POU3F2 PSMG1 PTPRC RAP2A REEP5 SASH3 SHB SMNDC1
TGM1

Gene set: CPC020 VCAP 6H-17-beta-estradiol 17-valerate-10.0
